Organism: Homo sapiens
Source: Enrichr library LINCS L1000 Chem Pert
Set type: genes differentially expressed after treatment with a drug or compound
Resource: https://clue.io/

Up-regulated or higher (233):
ABCA5 ABHD17B ACSF2 ACTG1 ADCYAP1 ADD1 ADH5 ADRA2A ADRA2B AGO2 AIRIM AK2 AKIRIN2-AS1 AKR1A1 AKR1B1 AKR1C2 ANP32A AP2S1 APAF1 APEH APOE AQP1 ARHGAP28 ARHGEF15 ARHGEF3
ARID1A ARID5B ARIH1 ARMC1 ART1 ASPA ASRGL1 ATG9A ATP11A ATP11B ATP2B1 ATP2C1 ATP5F1D ATRAID ATXN2L BAHCC1 BAP1 BBX BCL6 BCR BLTP1 BOP1 BRD3OS BTG3 C1orf35
C1QB C2CD5 C5 CA14 CACNG4 CACNG5 CALM3 CALU CAPN10 CAPN6 CAPZA2 CARMIL1 CBLL1 CCDC106 CCDC144A CCHCR1 CCKAR CCL18 CCL25 CCR9 CD244 CD59 CD99 CDC14A CDC40
CDH15 CDH3 CDHR1 CDKN1C CEBPD CENPS CEP68 CEP72 CEP76 CERS6 CFH CHMP1B CHRNA9 CIB2 CLDN7 CLEC4A CLN8 CLPX CLU CMAS CNPY2 CNTN1 CNTNAP2 COL1A1 COPS7A
COPZ2 CORO1B CPD CPN2 CPS1 CPS1-IT1 CREB1 CREB3L1 CST8 CT62 CTBP1 CTBP2 CTTN CXCL10 CXCR3 CXCR4 DARS1 DCAF10 DCAF11 DCTD DDC DERA DICER1 DKK3 DLEC1
DNAI2 DNAJB1 DPM2 DRD2 DUSP5 DYNC2LI1 E2F2 EDEM3 EGF EIF1AX EMC7 ENSA ENTREP3 EPHA3 EPN2 EPOR ERLIN1 ESD ESR1 EZH1 EZH2 FAAP100 FAM149B1 FAM53C FBXL12
FGF23 FGF5 FOXF1 FOXRED2 FSCN1 FZD3 GAA GABRA3 GABRB3 GPC1 GPR107 GRIK1 GRTP1 GTF2H2B GTF3C5 GULP1 HAS1 HAUS5 HEBP1 HEMK1 HFE HIGD1B HIGD2A HLA-C HLF
HLTF HMX1 HNF4G HNRNPAB HOMER2 HOXA1 HRC HTR5A IGKC IKBKE ITPR1 IVNS1ABP JPT2 JUN KIF2C KIF5C LEPR LOXL3 MAIP1 MIA2 MIR9-1HG MNAT1 MPC2 MPIG6B MVB12B
NALF1 NFATC3 NOTCH1 NR3C1 OR2B2 PAX4 PHGDH PHKB PKP3 PLS1 PPARG PRKAG2 PSIP1 PSMD9 PUDP RAD51C RADX RAP1GAP REG1CP REX1BD RPA2 SH3BP5 SORBS3 SPACA9 SYK
TAF1C TCERG1 TKFC TSC22D3 UBE2C UBQLN2 VAV3 VWA7

Down-regulated or lower (86):
- ARL1 (ARF like GTPase 1)
- STAT5B (signal transducer and activator of transcription 5B)
- ARNT (aryl hydrocarbon receptor nuclear translocator)
- ADAMTS2 (ADAM metallopeptidase with thrombospondin type 1 motif 2)
- PPP2R5D (protein phosphatase 2 regulatory subunit B'delta)
- MAPKAPK2 (MAPK activated protein kinase 2)
- CD80 (CD80 molecule)
- MRPL15 (mitochondrial ribosomal protein L15)
- GSPT1 (G1 to S phase transition 1)
- COX7B (cytochrome c oxidase subunit 7B)
- ATXN7L1 (ataxin 7 like 1)
- NR2E1 (nuclear receptor subfamily 2 group E member 1)
- LGI2 (leucine rich repeat LGI family member 2)
- B4GALT7 (beta-1,4-galactosyltransferase 7)
- HROB (homologous recombination factor with OB-fold)
- TBC1D15 (TBC1 domain family member 15)
- FKBP4 (FKBP prolyl isomerase 4)
- TDRD3 (tudor domain containing 3)
- CCL18 (C-C motif chemokine ligand 18)
- CHRNA2 (cholinergic receptor nicotinic alpha 2 subunit)
- C14orf93 (chromosome 14 open reading frame 93)
- LDHC (lactate dehydrogenase C)
- NUS1P3 (NUS1 pseudogene 3)
- FGF2 (fibroblast growth factor 2)
- COPB2 (coat protein complex I subunit beta 2)
- SKIC2 (SKI2 subunit of superkiller complex)
- GNAL (G protein subunit alpha L)
- KCNJ12 (potassium inwardly rectifying channel subfamily J member 12)
- MUSK (muscle associated receptor tyrosine kinase)
- IL16 (interleukin 16)
- RECK (reversion inducing cysteine rich protein with kazal motifs)
- CYP1A1 (cytochrome P450 family 1 subfamily A member 1)
- GABPB1 (GA binding protein transcription factor subunit beta 1)
- ADAM5 (ADAM metallopeptidase domain 5 (pseudogene))
- ARL6IP4 (ARF like GTPase 6 interacting protein 4)
- RXYLT1 (ribitol xylosyltransferase 1)
- TXNL4B (thioredoxin like 4B)
- ALDOA (aldolase, fructose-bisphosphate A)
- RETREG1 (reticulophagy regulator 1)
- CDC16 (cell division cycle 16)
- CD14 (CD14 molecule)
- CLEC1B (C-type lectin domain family 1 member B)
- AZGP1 (alpha-2-glycoprotein 1, zinc-binding)
- NRAS (NRAS proto-oncogene, GTPase)
- AP1S1 (adaptor related protein complex 1 subunit sigma 1)
- LHFPL6 (LHFPL tetraspan subfamily member 6)
- GRB14 (growth factor receptor bound protein 14)
- MACF1 (microtubule actin crosslinking factor 1)
- ASAP3 (ArfGAP with SH3 domain, ankyrin repeat and PH domain 3)
- ANK2 (ankyrin 2)
- IPO13 (importin 13)
- TP53BP1 (tumor protein p53 binding protein 1)
- NCK2 (NCK adaptor protein 2)
- TEAD3 (TEA domain transcription factor 3)
- DPYSL4 (dihydropyrimidinase like 4)
- CAPNS1 (calpain small subunit 1)
- ARHGAP35 (Rho GTPase activating protein 35)
- GAD1 (glutamate decarboxylase 1)
- EED (embryonic ectoderm development)
- AGER (advanced glycosylation end-product specific receptor)
- GFPT1 (glutamine--fructose-6-phosphate transaminase 1)
- RPN1 (ribophorin I)
- KDSR (3-ketodihydrosphingosine reductase)
- ANKLE2 (ankyrin repeat and LEM domain containing 2)
- DKFZP434A062 (uncharacterized LOC26102)
- GAS7 (growth arrest specific 7)
- LINC01565 (long independently transcribed non-coding RNA 1565)
- ATP8B2 (ATPase phospholipid transporting 8B2)
- TGFBR2 (transforming growth factor beta receptor 2)
- BTN3A1 (butyrophilin subfamily 3 member A1)
- DPP6 (dipeptidyl peptidase like 6)
- CDC27 (cell division cycle 27)
- CHL1 (cell adhesion molecule L1 like)
- DUSP1 (dual specificity phosphatase 1)
- ANXA2 (annexin A2)
- DEGS1 (delta 4-desaturase, sphingolipid 1)
- DDX3X (DEAD-box helicase 3 X-linked)
- CCL22 (C-C motif chemokine ligand 22)
- ACOT7 (acyl-CoA thioesterase 7)
- ATXN1 (ataxin 1)
- EGFR (epidermal growth factor receptor)
- DDX27 (DEAD-box helicase 27)
- CD7 (CD7 molecule)
- PRR16 (proline rich 16)
- ARPC3 (actin related protein 2/3 complex subunit 3)
- ITCH (itchy E3 ubiquitin protein ligase)

Gene set: CPC006 HT29 6H-BRD-K17140735-11.1
